Organism: Homo sapiens
Source: Harmonizome dataset LINCS L1000 CMAP Signatures of Differentially Expressed Genes for Small Molecules
Set type: small molecule perturbation
Association: gene-small molecule associations by differential expression of gene following small molecule perturbation
Measurement: gene expression by L1000 assay

Increased expression (83):
- 1060P11.3
- ADA2 (adenosine deaminase 2)
- AIDA (axin interactor, dorsalization associated)
- AKR1B10 (aldo-keto reductase family 1 member B10)
- ALDH5A1 (aldehyde dehydrogenase 5 family member A1)
- ANXA1 (annexin A1)
- ASPH (aspartate beta-hydroxylase)
- C3 (complement C3)
- CAV1 (caveolin 1)
- CAV2 (caveolin 2)
- CCL20 (C-C motif chemokine ligand 20)
- CD14 (CD14 molecule)
- CD59 (CD59 molecule (CD59 blood group))
- CDH1 (cadherin 1)
- CES1 (carboxylesterase 1)
- COL1A2 (collagen type I alpha 2 chain)
- COL3A1 (collagen type III alpha 1 chain)
- COL6A1 (collagen type VI alpha 1 chain)
- COL6A2 (collagen type VI alpha 2 chain)
- COXFA4L2 (cytochrome c oxidase hypoxia associated subunit FA4L2)
- CSRP2 (cysteine and glycine rich protein 2)
- CSTA (cystatin A)
- CYP4B1 (cytochrome P450 family 4 subfamily B member 1)
- DCN (decorin)
- EVL (Enah/Vasp-like)
- FCGRT (Fc gamma receptor and transporter)
- FGFBP1 (fibroblast growth factor binding protein 1)
- FN1 (fibronectin 1)
- FST (follistatin)
- FTO (FTO alpha-ketoglutarate dependent dioxygenase)
- FZD6 (frizzled class receptor 6)
- G0S2 (G0/G1 switch 2)
- GADD45B (growth arrest and DNA damage inducible beta)
- GJA1 (gap junction protein alpha 1)
- HAL (histidine ammonia-lyase)
- HERC6 (HECT and RLD domain containing E3 ubiquitin protein ligase family member 6)
- ID2 (inhibitor of DNA binding 2)
- IER3 (immediate early response 3)
- IFI27 (interferon alpha inducible protein 27)
- IFIT1 (interferon induced protein with tetratricopeptide repeats 1)
- IFITM1 (interferon induced transmembrane protein 1)
- IFITM2 (interferon induced transmembrane protein 2)
- IFITM3 (interferon induced transmembrane protein 3)
- IL1RN (interleukin 1 receptor antagonist)
- ISG15 (ISG15 ubiquitin like modifier)
- KRT14 (keratin 14)
- KRT5 (keratin 5)
- KRT6B (keratin 6B)
- LPAR6 (lysophosphatidic acid receptor 6)
- LTB (lymphotoxin beta)
- MAGED1 (MAGE family member D1)
- MAOA (monoamine oxidase A)
- MDFIC (MyoD family inhibitor domain containing)
- MLF1 (myeloid leukemia factor 1)
- MMP10 (matrix metallopeptidase 10)
- MX1 (MX dynamin like GTPase 1)
- PBX3 (PBX homeobox 3)
- PRKAR2B (protein kinase cAMP-dependent type II regulatory subunit beta)
- PTN (pleiotrophin)
- RARRES2 (retinoic acid receptor responder 2)
- RBP1 (retinol binding protein 1)
- RGCC (regulator of cell cycle)
- S100A2 (S100 calcium binding protein A2)
- SAT1 (spermidine/spermine N1-acetyltransferase 1)
- SCNN1A (sodium channel epithelial 1 subunit alpha)
- SELENOP (selenoprotein P)
- SEMA3A (semaphorin 3A)
- SEPTIN10 (septin 10)
- SERPINF1 (serpin family F member 1)
- SFN (stratifin)
- SPON1 (spondin 1)
- SRPX (sushi repeat containing protein X-linked)
- STEAP1 (STEAP family member 1)
- TFPI2 (tissue factor pathway inhibitor 2)
- TMEM45A (transmembrane protein 45A)
- TUSC3 (tumor suppressor candidate 3)
- UCHL1 (ubiquitin C-terminal hydrolase L1)
- UGP2 (UDP-glucose pyrophosphorylase 2)
- VCAN (versican)
- VNN1 (vanin 1)
- VTCN1 (V-set domain containing T cell activation inhibitor 1)
- ZFPM2 (zinc finger protein, FOG family member 2)
- ZNF589 (zinc finger protein 589)

Decreased expression (58):
- AURKA (aurora kinase A)
- BAG3 (BAG cochaperone 3)
- BAMBI (BMP and activin membrane bound inhibitor)
- BASP1 (brain abundant membrane attached signal protein 1)
- CCNA2 (cyclin A2)
- CCNF (cyclin F)
- CDC25A (cell division cycle 25A)
- CDC42SE1 (CDC42 small effector 1)
- CHSY1 (chondroitin sulfate synthase 1)
- CYP1A1 (cytochrome P450 family 1 subfamily A member 1)
- DLK1 (delta like non-canonical Notch ligand 1)
- DNAJB1 (DnaJ heat shock protein family (Hsp40) member B1)
- EIF2AK3 (eukaryotic translation initiation factor 2 alpha kinase 3)
- EIF5 (eukaryotic translation initiation factor 5)
- FGF13 (fibroblast growth factor 13)
- GABPB1 (GA binding protein transcription factor subunit beta 1)
- GALNT3 (polypeptide N-acetylgalactosaminyltransferase 3)
- GATA3 (GATA binding protein 3)
- GEM (GTP binding protein overexpressed in skeletal muscle)
- HMGCS1 (3-hydroxy-3-methylglutaryl-CoA synthase 1)
- HOXC6 (homeobox C6)
- IGF1R (insulin like growth factor 1 receptor)
- JMJD6 (jumonji domain containing 6, arginine demethylase and lysine hydroxylase)
- KDM5B (lysine demethylase 5B)
- KRT7 (keratin 7)
- MAFF (MAF bZIP transcription factor F)
- MAP7 (microtubule associated protein 7)
- MED13 (mediator complex subunit 13)
- NCOA3 (nuclear receptor coactivator 3)
- NET1 (neuroepithelial cell transforming 1)
- NFE2L2 (NFE2 like bZIP transcription factor 2)
- NRIP1 (nuclear receptor interacting protein 1)
- PDGFA (platelet derived growth factor subunit A)
- PFKP (phosphofructokinase, platelet)
- PPM1D (protein phosphatase, Mg2+/Mn2+ dependent 1D)
- PTGER4 (prostaglandin E receptor 4)
- PXDN (peroxidasin)
- RHOBTB3 (Rho related BTB domain containing 3)
- RRP1B (ribosomal RNA processing 1B)
- SLC19A2 (solute carrier family 19 member 2)
- SLC6A14 (solute carrier family 6 member 14)
- SLC75A1 (solute carrier family 75 member 1)
- SPOCK1 (SPARC (osteonectin), cwcv and kazal like domains proteoglycan 1)
- SUV39H1 (SUV39H1 histone lysine methyltransferase)
- SYNJ2 (synaptojanin 2)
- TBX2 (T-box transcription factor 2)
- TFAP2C (transcription factor AP-2 gamma)
- TIMM9 (translocase of inner mitochondrial membrane 9)
- TIPARP (TCDD inducible poly(ADP-ribose) polymerase)
- TLK2 (tousled like kinase 2)
- TRIM2 (tripartite motif containing 2)
- TSC22D2 (TSC22 domain family member 2)
- TSKU (tsukushi, small leucine rich proteoglycan)
- VGLL4 (vestigial like family member 4)
- WEE1 (WEE1 G2 checkpoint kinase)
- ZMYM2 (zinc finger MYM-type containing 2)
- ZNF652 (zinc finger protein 652)
- ZNF91 (zinc finger protein 91)

Set: BRD-K92158425_N-((5-chloro-1H-benzo[d]imidazol-2-yl)methyl)-2-morpholino-9-(thiophen-3-yl)-9H-purin-6-amine_MCF7_6.0_h_10.0_um
